Organism: Homo sapiens
Source: Harmonizome dataset LINCS L1000 CMAP Chemical Perturbation Consensus Signatures
Set type: small molecule perturbation
Association: gene-small molecule associations by differential expression of gene following small molecule perturbation
Measurement: gene expression by L1000 assay

Increased expression (111):
XIC, KIT, GPR162, BCAS1, MUC1, GPRC5C, ACAT2, MLXIPL, NFKBIB, PRKX, GLI2, SMCO4, TSPAN1, IL18BP, RFC2, ELAVL3, IFNAR1, PNMA3, SLC35G2, ADAMTS3, DZIP3, PLA2G10, CDH2, SPEF1, CCDC181,
OPN1SW, TRPV6, DISC1, TSGA10, TRAK1, FFAR3, KDM4B, ZNF107, PDZK1, OPRL1, FNDC11, SLC2A4, LHX1, CYP2F1, OTOR, S100A5, POR, BAAT, B9D2, BAIAP3, ADORA1, CHKA, CLCF1, ABCB9, FUT8,
COBL, VAV1, ACOT9, IGHMBP2, CDH4, SLC25A20, AIRE, ZNF814, PGAP4, VGF, TRIM17, IL12A, POU3F2, NOVA2, KRT3, TMEM135, B4GALT5, NPPA, SLC6A12, ASIC1, SLC22A13, FAM182A, UNC93B1, IQCC, EVX1,
CCRL2, HDAC9, GPR137, ITPR2, SIX5, PLXNA3, CYP2A13, PIERCE1, CDS2, GRIA3, WSCD1, LASP1, HPS5, CDK5R2, MPPED1, A4GALT, KDM6A, CCN2, ONECUT1, SMPD2, PGK2, CD47, NPEPL1, MATN4, PTGDR2,
FKBP6, ATP8B3, BMERB1, EIF1AX, PPP2R2B, DDX11, MXRA5, CHST8, HRK, KCNK5, SEZ6L

Decreased expression (67):
THAP11, PRKY, EIF3H, EIF1AY, USP9Y, TTTY15, KAT8, MRPS16, DDX3Y, RPS4Y1, CMKLR1, KDM5D, PYGL, ANKS1A, DAAM2, MAPKAPK5, PSMB7, SLC4A1AP, EGR1, ZFY, TATDN2, CDV3, FBXL5, BNIP2, LAS1L,
TAC3, AUNIP, GP2, PRPF4, ACKR5, PDZRN3, NKIRAS2, CALCOCO2, GSTZ1, ERAP1, DYRK2, NUP107, TMEM11, ELSPBP1, DLX4, ARHGEF10L, GAPDH, AMIGO2, HSPB7, DEXI, TKTL1, PCGF1, EIF4B, SMYD5, GPX5,
HPS6, COL21A1, COL4A3, FRAT1, DENND1A, NUP155, CCDC7, TECR, RPL7, CASQ1, PDS5A, ARL2, RPL12, OR12D2, VPS52, AMMECR1, EIF2B1

Gene set: BRD-K66288362
